ASIC3
Homo sapiens, Harmonizome dataset CM4AI KOLF21J CRISPRi Gene Perturbation Atlas

acid sensing (proton gated) ion channel 3. This gene encodes a member of the degenerin/epithelial sodium channel (DEG/ENaC) superfamily. The members of this family are amiloride-sensitive sodium channels that contain intracellular N and C termini, two hydrophobic transmembrane regions, and a large extracellular loop, which has many cysteine residues with conserved spacing. The member encoded by this gene is an acid sensor and may play an important role in the detection of lasting pH changes. In addition, a heteromeric association between this member and acid-sensing (proton-gated) ion channel 2 has been observed as proton-gated channels sensitive to gadolinium. Alternatively spliced transcript variants have been described. [provided by RefSeq, Feb 2012] (NCBI Entrez Gene Database, 9311)

Set type: gene perturbation
Association: gene-gene perturbation associations by differential expression of gene A following perturbation of gene B
Measurement: gene expression by RNA-seq

Increased expression (210):
FPR2, SLC46A3, MUC1, OR2A42, GJB4, PDE7B, PAX7, PAX5, SFXN3, SNAP25, SERPINA10, KNG1, COL19A1, RNF17, UPK3B, PDE6C, NOTO, TXLNB, SLC6A3, SLC5A1, ADGRE3, TRIM73, TRPV6, PTGER3, CRYGN,
MPL, LGALS4, PGBD4, IKZF3, LDHC, FAM110D, NMUR2, CHRNA10, OR6F1, CRIP1, GNAT3, RPL3L, TDRD1, NLRP10, FSCN3, SPNS2, RGPD6, SLC28A2, TTLL9, ALDH8A1, TEKTL1, CCN5, CCN3, SQOR, NECTIN4,
TMOD1, ALDOB, RAG2, AVPR1A, MGAM, MINAR2, CFAP100, CIMIP7, ANKRD42-DT, SPMIP3, GREP1, SMIM43, CFAP276, CFAP299, CCDC197, SPACDR, FMO1, NBPF10, TMEM196, KCNG4, CHRD, LCAT, ZBTB16, C1orf87, TNFSF13B,
RLBP1, DNAI2, DDX47, TBX6, PRR19, SMTNL2, HTR3E, CCDC42, CNTN3, HNF1A, TINAG, SAMD11, SPDYC, RASAL3, TAS2R31, P2RX7, BPIFB1, WFDC1, WFDC8, OAZ3, RANBP3L, CCDC27, DRD4, C2CD4C, VWA3A,
CAMK2A, KLF1, PMP2, PCDHGB2, NACA2, CTF1, KCNK7, DNAH12, AMIGO1, F2RL3, CLRN2, RRH, C20orf144, CLUL1, INSL3, BHMT, KCNA2, CASQ1, MEPE, ACSS1, TTC29, ZNF835, MOBP, ITGAL, PTH2R,
CFAP47, CHRNA9, MESP2, CEL, ACSBG2, FCRLB, GDPD3, CTSO, MZB1, SERPIND1, ABCA13, S100A1, ZNF534, DEFB134, CYP2C19, KCNJ13, AGBL4, SDSL, AGBL1, OR11G2, GCM1, ACKR1, ALDH1A1, ABCD2, OTX1,
GPRASP1, CHTF8, NKD2, KIF19, PRND, PAMR1, GRM1, PLEKHG5, HDAC5, CAMSAP3, CLDN1, PAXBP1, INSIG1, PLEKHA1, ZNF224, SVOP, CES3, TRAF1, SIAE, GRAMD2A, B3GNT4, C3orf62, MAN2A2, KCNJ12, ZNF597,
ALOX12, RPP21, ARL16, SCRN2, MAP2K3, DCC, NXT2, PADI2, FBXO21, DDX39B, ZDHHC22, SGK3, BTBD2, SLC12A2, HELLS, TOP1, RBM14, TRIM46, MGST3, EIF2S1, PSMG1, MAP2K5, RNF115, MED18, POT1,
MAPK8, VPS26A, WDR45B, HS1BP3, TRIM45, RGS2, SLC6A8, FOXJ2, SULF2, CCDC149

Decreased expression (114):
COL4A3, GPR155, ERLIN2, DBR1, SCUBE3, MID2, STAT4, ACKR4, IRAK2, ANGPT1, IGF2BP3, HES2, AGT, SLIT1, MST1R, DNAJB7, FOSL2, PSORS1C2, FOXO6, ZNF491, SULT6B1, TTC39A, VSTM2A, GDNF, C1orf116,
NAGS, MYCT1, TMEM176B, EGFL8, KCNE5, PIK3CD, C1orf167, DCAF12L1, PCDH19, DENND2D, GIPR, LRRC19, VSTM4, TRPC7, MDGA1, RNF207, MYADML2, RBPJL, RIN3, LINC02560, PCDHGA8, FAM107A, DACT3, RSPH10B, GJD3,
ADORA1, CD70, ZNF665, DOCK7, DYRK4, ZNF502, EHD1, CIRSR, SMUG1, SGSH, GPHRA, BEND3, ZNF341, BAZ2A, HSCB, PCMT1, SNX19, CCDC110, JAK3, ABCB9, AK4, SOX6, LAMB2, QRICH2, NUDT19,
VASN, ELOVL1, TMEM9B, ZNF8, FBXL20, PCOLCE2, COX6B2, NPAS2, RET, LRRC4C, PDE1C, MTDH, TAF3, SCAMP2, STN1, XPA, YWHAQ, NEMP2, COQ7, TBC1D25, FAM86B1, SERTAD2, GAR1, FAM193B, COMMD8,
TTYH1, GOLGA7, QSOX1, GYS1, PNKP, DOK1, INTS12, IQCC, ABITRAM, ASB6, ARMH3, MAOA, H2AC20, RPS19BP1
